# Nerve Unravel Aspects Schwann GSE90711 4

Organism: Homo sapiens
Source: Enrichr library RNAseq Automatic GEO Signatures Human
Set type: genes differentially expressed between conditions of a GEO RNA-seq study

Up-regulated or higher (250):
ABCC1, ACSL4, ACTN1, ADAM9, ADGRG1, AKAP6, AMOTL1, ANGPTL2, ANO6, APMAP, ARMC9, ARSB, ATL3, ATOSB, ATOX1, ATP6V0E1, ATP6V1A, BACE2, BAX, BICD2, CALR, CALU, CANT1, CARM1, CAVIN3,
CD109, CD276, CD44, CDK2AP1, CDON, CELSR2, CHPF, CHPF2, CHST6, CLDN11, CLSTN1, CLTC, CNIH3, COL5A2, COPG1, CORO1C, CPD, CRLF1, CTSA, CTSD, DAG1, DCBLD2, DCPS, DIP2B, DKK3,
DNASE2, DNM1P47, DNM3, DOK1, DPP3, DPY19L1, DRAXIN, DYNC1H1, ECM1, EHD2, EIF2AK4, EMC10, ENO2, EPB41L3, ERO1A, EXTL3, FADD, FAM120A, FAM20C, FBXO30, FNDC3B, FNIP1, FOCAD, FUCA2, G3BP1,
G6PD, GALNT2, GATAD2A, GBA1, GJC1, GLB1, GLMP, GNPTAB, GPAT4, GRN, HEATR5A, HEPH, HEXA, HEXB, HIVEP2, HMG20B, HOMER3, HPS1, HS1BP3, HSPA5, HYAL2, IARS1, ICMT, IGF2R, IGFBP5,
ITGA3, ITGA5, LAMP2, LAPTM4B, LARGE1, LGALS3BP, LHFPL2, LOXL3, LRP12, LTBR, LYST, MAFG, MAN2B1, MANF, MAP1A, MAP1B, MDGA1, ME2, MED1, MFSD12, MGAT2, MGAT4B, MLEC, MMP14, MMP17,
MMP2, MTMR9LP, MTOR, MVP, MYO10, MYO1E, MYOF, NAGLU, NAT14, NCS1, NGFR, NOMO1, OPA3, ORAI2, OSBPL10, OSTM1, P3H3, P4HA2, P4HB, PAFAH1B3, PANK3, PCDHGB7, PCNA, PDIA4, PDIA6,
PDP1, PDPN, PERP, PGAM1, PGAP6, PHTF1, PIEZO1, PIGT, PIP5K1C, PKM, PLEKHA5, PMEPA1, POMK, POPDC1, PPP1R14B, PPP2R3A, PPP6R1, PRKDC, PSAP, PSMB5, PTPA, PXDN, QPCTL, RASSF8, RECQL,
RP11-726G1.1, RRS1, RUNX1, RUNX2, S100A11, S100A16, SACK1H, SACS, SCAMP3, SCARB2, SEC23A, SEC24D, SEC61A1, SEL1L, SELENON, SEMA3C, SERPINE2, SLC25A39, SLC27A4, SLC2A13, SLC2A6, SLC33A1, SLC35A4, SLC35C1, SLC35F6,
SLC38A12, SLC38A7, SLC39A7, SLC52A2, SLFN5, SMCR8, SPPL2A, SRXN1, STIP1, STMP1, SUMF1, SURF4, TAOK1, TCEAL9, TENM3, TFAP2A, TIMP2, TMED1, TMEM115, TMEM64, TMTC3, TMX3, TNC, TNPO1, TPM4,
TPST1, TRPM7, TRUB2, TUBB3, TULP4, TXNRD1, UBR1, UBTD1, UGDH, UGGT1, UHMK1, VCP, VCPIP1, VDAC1, VKORC1, VPS13C, YIF1B, YIPF3, YIPF5, ZBED6, ZDHHC16, ZFYVE16, ZMAT3, ZMIZ1, ZNF697

Down-regulated or lower (250):
LIMS2 SLC13A3 STEAP4 HSD17B14 TNS2 ANKRD30B FHL5 DOCK9 SH3TC2 ZNF436 RPL21 IL11RA ZFYVE21 ARHGAP39 MYO5C TMEM132C SPTB LHPP SAP25 ACAP1 LAMA3 ITIH3 CLK1 PALS2 PTPRU
ZNF385B SCRN1 RPL37 RPS13 TMEM74B DUSP15 EXPH5 RASL12 ADRA2B HSPA2 RP11-96C23.11 PIK3R1 TMEM91 ABAT C11orf71 MTHFR SLC25A27 NCMAP PNLIPRP2 SYNDIG1 EXD3 CHKA TEN1-CDK3 RAP1GAP MYH14
ALDH5A1 CLDN19 FCGR2A DCLK3 GOLGA8J MLIP NPIPB5 CACNA1A ING5 PREX2 KCNK5 CASKIN2 NKAIN2 TSC22D4 DIO3 RASA4B NADK2 GOLGA8N NRIP2 SPRY1 CCDC188 MAG LY6G5B HEPN1 FRMD1
PRODH CUEDC2 CAPN11 IZUMO4 ZNF704 HLF KRT14 CALCOCO1 CIRBP HIF3A FAHD2CP GPRC5B SHROOM3 KANK3 CCDC146 DNAJB2 DUSP26 PTBP2 ABLIM1 FGFBP2 KCNK12 TMEM150C MYO15B LONRF1 PRX
PNPLA7 GPC3 BCAT2 DCUN1D2 GPM6A EPB41L4B OR7E14P SPTBN5 FXYD6 WTIP VSIR RBMS3 NUDT16 DRP2 KAT2A SMOC2 MYH7B ZNF385C RPL30 CHRDL1 TLDC2 SMTN ABCA9 PER1 FGF1
FGF4 DENND3 CBS PAIP2B TNFRSF25 TRPV1 EZH1 GIMAP1 ACSL5 SEMA4C RASGRP2 KIAA1755 ECRG4 MLLT6 BCAM PLEKHG5 ADRB2 OGA ALDOC GPR146 CEP112 LTB4R ARVCF CNGA1 CDH7
LIFR RPS27 CD22 CYB5A INF2 ABCA10 TTLL3 IL17B BBS2 ZNF467 GALT GPX3 FXYD1 ENHO TSPYL2 STAT5B USP6NL GPR17 PDCD4 FXYD3 TNFRSF1B PPM1F RHPN1 ABCC8 SHROOM1
PLD6 SLC44A4 RPL23A JMJD7-PLA2G4B ABCA13 ITIH4 DIPK1C UNC13D MBOAT1 APOD SERPINB9 AMY2B GLDN RUNDC3B KNDC1 GIMAP1-GIMAP5 SH3GLB2 RPS3A LPL MROH5 ANOS1 GPCPD1 LRRC24 RPL38 STK11IP
RP11-903H12.5 GPR37L1 TXNIP PLEKHG2 KAZN COL28A1 HSD17B3 MAPK8IP1 BRSK2 BCAS1 SLC9A3 TNNC2 GRB14 DTX4 PLA2G6 PKP2 LYRM9 QTMAN TUBG2 GPT2 NRBP2 PSMF1 ATP1A2 ENOSF1 SVIP
SAXO4 CCL14 GSTM2 ADPRHL1 PAAF1 PLPPR1 RNF103 CYP2W1 ALDH6A1 DNHD1 ANKS1A LSP1 IP6K2 MYH3 KCTD11 NDRG2 SHISA7 SLC36A2 CDH1 OLFM4 SOWAHA WSB1 ZMAT1 IL16 NPIPA1

Study: GSE90711
